# LJP009 A549 24H-dasatinib-0.37

Organism: Homo sapiens
Source: Enrichr library LINCS L1000 Chem Pert
Set type: genes differentially expressed after treatment with a drug or compound
Resource: https://clue.io/

Up-regulated or higher (28):
ABCC3 ABCG2 AGR2 AGTR1 AHR AQP3 ARL6IP5 CDH1 CITED2 EHD3 FAM13A FOS FOXO4 FZD7 IRS2 LXN MLPH MYO5C OBSL1 PBX1 PDLIM5 PLXND1 PSMB8 PTGS2 RAP1GAP
SPINT2 TESC TNFRSF21

Down-regulated or lower (14):
- TPM1 (tropomyosin 1)
- IL1R2 (interleukin 1 receptor type 2)
- S100A7 (S100 calcium binding protein A7)
- TCEAL9 (transcription elongation factor A like 9)
- CXCL8 (C-X-C motif chemokine ligand 8)
- DHRS2 (dehydrogenase/reductase 2)
- SERPINB2 (serpin family B member 2)
- ANXA3 (annexin A3)
- RBP1 (retinol binding protein 1)
- ZIC1 (Zic family zinc finger 1)
- SCG5 (secretogranin V)
- SOBP (sine oculis binding protein homolog)
- CCL2 (C-C motif chemokine ligand 2)
- SERPINE1 (serpin family E member 1)
